Set: CPC006 A549 6H-emetine dihydrochloride hydrate (74)-0.63
Species: Homo sapiens
Database: Enrichr library LINCS L1000 Chem Pert
Set type: genes differentially expressed after treatment with a drug or compound
Resource: https://clue.io/

Up-regulated or higher (174):
LAMB1 GLP2R TLCD3A CYP4A11 ABCA6 FEZ2 CASP6 FGFR2 C11orf71 ERAP1 FGF5 CENPF RAB3GAP2 CEP131 PPIL2 HKDC1 TAF1A BLVRB TAF4 ANKRD17 FBXL12 CISD1 ATPAF2 CXCR4 PKP3
GYPA DSN1 ANKRD10 CD47 HBB HGD MATR3 LDLRAD4 ANGPTL2 HOMER2 PRKAR1A BAP1 CYP3A7 ALDOC XPNPEP1 XPO7 TCERG1 DKK3 HNF4G KIF20A UBTD1 CLDN7 PRCP UBQLN2 IL4R
NPC1 CAMK1G CBR3 RAP1GAP ABCF2 ALDH3A2 ELAC2 SLC5A6 LPCAT4 ARG2 HFE APC CTRL FAM149B1 ANP32A CERS4 CACNG5 DCT HEMK1 UBR5 FZD8 CD4 HCFC2 CEP104 G3BP1
GALNS CEP85 GK2 CD3G POLR1C FBXO28 COL2A1 EIF1AX NPRL3 CPS1-IT1 DDX17 RBMS1 CHD8 CLN8 ALDH7A1 DHPS SMNDC1 PRKAR1B HACL2 SLC35A1 HLA-C CA14 EPB41L1 FNDC4 COQ8A
CA4 FLOT1 CXCR3 XBP1 PAX8 CAPN10 ARHGAP33 FKBP4 IVNS1ABP CACNG4 RNF167 ATP2B1 NCOA3 HMGA2 CCDC33 KIF14 CDK11A CNOT4 ASMTL CAMK1D ACRV1 ITGA6 C6orf62 GPC1 EZH2
ARID1A PWP1 KIF2C ITGA5 PAIP1 PSIP1 MAOB CCDC59 HSF1 BIN1 RAD50 CKB CBX3 IL13RA1 SYK GABRB3 ARID5B ASMT NOS3 SH3BP5 TRPM3 TMCO1 IL6ST AQP1 ADAM11
PLSCR3 CDKN1C TRIM13 MVB12B CEP72 AP2S1 GGCX CD244 PHKB CAP2 CSNK2A1 HDAC6 ABCA5 COPZ2 FTSJ1 JPT2 CD59 DYNLT1 MPC2 ECH1 TSKU EIF4EBP2 APBB1 UGCG

Down-regulated or lower (142):
ASB8, PROM1, PSMD4, TSPAN4, EZR, CRY2, CHST3, IFT74, ULK2, AGPAT2, CALY, BTF3P11, DNAH3, HFE, CLEC1B, CRTC3, DKC1, AMZ2, KRT12, ADAMTS2, FRS2, MELK, AGGF1, GRID2, KAZN,
GABRP, ZNF443, MBNL2, C5, COX7B, COX7A2, CD81, TLR4, CARHSP1, ELK4, HSPH1, FZD9, ZNF79, ZNHIT6, CTNNA1, GMFB, BMP1, AHCYL2, CRISP3, DSP, TSR3, LONP2, B4GALT7, ADCY9, ART3,
DICER1, RETREG2, IGHM, ADH5, KCNJ12, RGS10, CENPC, EML3, FLAD1, LDAH, ZNHIT2, ANGEL2, SNHG20, PTK2B, PMAIP1, CDK4, CHST5, ELP4, BRD3OS, COX7C, CYP11A1, PTPRJ, CD68, AKT3, TMEM258,
LYST, PMM2, LIG3, DCAF16, FAM182B, CACNA1I, HUS1, ALDH9A1, CLASP2, COPB2, ZNF669, MAPKAPK5-AS1, ASF1A, KIFC3, IPO7, CDHR1, DYNC1LI2, JMJD7, ARPC2, PTBP2, ATP6V0A2, CYP2W1, NPHS2, ARL6IP1, RITA1,
CPA4, BCKDHB, FOXM1, FBXO24, DOCK6, ATF7IP, G3BP2, B3GALT1, CRK, TRAP1, ALDOA, ACTL7A, KRT13, OGT, OLFML2B, DNAJB1, HOXA11, OSER1, IL27RA, CDS2, CYLD, NGRN, CAMK2B, CDIP1, SUGCT,
DKFZP434A062, AHNAK, ACSL5, ATAD2, EPOR, EPAS1, IGFBP1, USP14, DNPH1, APRT, BZW1, ZNF783, ANKRD12, ETNPPL, EVI5, GID8, PLPP1
